Organism: Homo sapiens
Source: Enrichr library LINCS L1000 Chem Pert
Set type: genes differentially expressed after treatment with a drug or compound
Resource: https://clue.io/

Up-regulated or higher (33):
CLTA, ZXDC, CRISP1, ZWINT, ARHGAP28, NAXD, CA12, NOTCH1, CIZ1, CACYBP, PTK2B, CLPX, AMOT, DENR, DLGAP4, GMNN, AOX1, DLGAP1, CBFA2T2, ZXDB, CLCN7, DSG2, ABL1, CGREF1, GPR12,
CHRDL1, CDK2, EP400, ADH5, COL1A1, GHR, ADD3, BATF

Down-regulated or lower (11):
ACKR4 ATP6V0A1 ZSCAN16 KIAA0319L ZZEF1 ZSCAN12 STK38 ZYX CACNA1I IQCH ADCK2

Gene list: CPC001 PC3 24H-fit-10.0
